# LJP006 LNCAP 3H-QL-XII-47-0.37

Organism: Homo sapiens
Source: Enrichr library LINCS L1000 Chem Pert
Set type: genes differentially expressed after treatment with a drug or compound
Resource: https://clue.io/

Up-regulated or higher (35):
- HBB (hemoglobin subunit beta)
- CHSY1 (chondroitin sulfate synthase 1)
- MEF2C (myocyte enhancer factor 2C)
- SCGB2A1 (secretoglobin family 2A member 1)
- SMAD7 (SMAD family member 7)
- PHLDA1 (pleckstrin homology like domain family A member 1)
- KLF4 (KLF transcription factor 4)
- FOSB (FosB proto-oncogene, AP-1 transcription factor subunit)
- SOX4 (SRY-box transcription factor 4)
- SINHCAF (SIN3-HDAC complex associated factor)
- SATB2 (SATB homeobox 2)
- MICB (MHC class I polypeptide-related sequence B)
- GOLGA8A (golgin A8 family member A)
- TIPARP (TCDD inducible poly(ADP-ribose) polymerase)
- NRIP1 (nuclear receptor interacting protein 1)
- PTGER4 (prostaglandin E receptor 4)
- HES1 (hes family bHLH transcription factor 1)
- ZFP36L2 (ZFP36 like 2 zinc finger CCCH-type)
- SERPINE2 (serpin family E member 2)
- PCOLCE2 (procollagen C-endopeptidase enhancer 2)
- AREG (amphiregulin)
- GPR183 (G protein-coupled receptor 183)
- NT5E (5'-nucleotidase ecto)
- TBX2 (T-box transcription factor 2)
- CCL5 (C-C motif chemokine ligand 5)
- BRD2 (bromodomain containing 2)
- CCL21 (C-C motif chemokine ligand 21)
- MYB (MYB proto-oncogene, transcription factor)
- F13A1 (coagulation factor XIII A chain)
- HSPB8 (heat shock protein family B (small) member 8)
- SFRP4 (secreted frizzled related protein 4)
- TXNL4B (thioredoxin like 4B)
- TFPI (tissue factor pathway inhibitor)
- JUN (Jun proto-oncogene, AP-1 transcription factor subunit)
- ZBTB16 (zinc finger and BTB domain containing 16)

Down-regulated or lower (43):
- PRSS2 (serine protease 2)
- COL6A3 (collagen type VI alpha 3 chain)
- MEIS2 (Meis homeobox 2)
- ALOX5 (arachidonate 5-lipoxygenase)
- SNAP25 (synaptosome associated protein 25)
- YBX3 (Y-box binding protein 3)
- ACP3 (acid phosphatase 3)
- COL1A2 (collagen type I alpha 2 chain)
- MALL (mal, T cell differentiation protein like)
- AHNAK2 (AHNAK nucleoprotein 2)
- CXCL5 (C-X-C motif chemokine ligand 5)
- APOC1 (apolipoprotein C1)
- PTGS1 (prostaglandin-endoperoxide synthase 1)
- CD93 (CD93 molecule)
- DNAJC12 (DnaJ heat shock protein family (Hsp40) member C12)
- PCSK1 (proprotein convertase subtilisin/kexin type 1)
- EPB41L3 (erythrocyte membrane protein band 4.1 like 3)
- PPP3CA (protein phosphatase 3 catalytic subunit alpha)
- WNT5A (Wnt family member 5A)
- PAM (peptidylglycine alpha-amidating monooxygenase)
- LCN2 (lipocalin 2)
- EIF5A (eukaryotic translation initiation factor 5A)
- MAOB (monoamine oxidase B)
- SPP1 (secreted phosphoprotein 1)
- MICAL2 (microtubule associated monooxygenase, calponin and LIM domain containing 2)
- PCP4 (Purkinje cell protein 4)
- PPP1R3C (protein phosphatase 1 regulatory subunit 3C)
- MFAP2 (microfibril associated protein 2)
- DDIT4 (DNA damage inducible transcript 4)
- COL4A5 (collagen type IV alpha 5 chain)
- COL4A6 (collagen type IV alpha 6 chain)
- QPCT (glutaminyl-peptide cyclotransferase)
- MARCHF6 (membrane associated ring-CH-type finger 6)
- PRAME (PRAME nuclear receptor transcriptional regulator)
- SCG5 (secretogranin V)
- GPRC5A (G protein-coupled receptor class C group 5 member A)
- ANXA10 (annexin A10)
- PLCB1 (phospholipase C beta 1)
- NPY (neuropeptide Y)
- SLC7A11 (solute carrier family 7 member 11)
- RHOBTB3 (Rho related BTB domain containing 3)
- SCG2 (secretogranin II)
- GJA1 (gap junction protein alpha 1)
